Set: CPC006 HT29 6H-BRD-K52075040-44.4
Species: Homo sapiens
Database: Enrichr library LINCS L1000 Chem Pert
Set type: genes differentially expressed after treatment with a drug or compound
Resource: https://clue.io/

Up-regulated or higher (60):
AASS, ABCA1, ADCY2, ADSS2, ALDOB, AMZ2, ANKRA2, ANKRD12, APBA1, APOE, ARHGEF3, B3GALT1, B9D2, BNC2, BSPRY, CAPZA2, CASKIN2, CCL25, CCNF, CD81, CDHR1, CEP97, CLEC16A, CLN3, CREB1,
CTNNAL1, DICER1, DNASE2, DTL, EP300, EPOR, ERGIC3, ERLIN1, GJB5, HEBP1, HLF, HLTF, HSP90B1, IGHM, KCND3, KIF5C, LOC100170939, LOXL1, LYRM1, MBNL2, METTL4, NOC2L, NREP, PKP3, POLD4,
PTK2B, RPAP1, RRAGA, SH3BP5, SYNGR3, TMEM258, UGDH, ZBTB35, ZNF586, ZNF83

Down-regulated or lower (17):
- TP53BP1 (tumor protein p53 binding protein 1)
- COPS8 (COP9 signalosome subunit 8)
- FOXM1 (forkhead box M1)
- SMYD3 (SET and MYND domain containing 3)
- IGHM (immunoglobulin heavy constant mu)
- OTUB1 (OTU deubiquitinase, ubiquitin aldehyde binding 1)
- CCNC (cyclin C)
- SNX11 (sorting nexin 11)
- FAM120A (family with sequence similarity 120 member A)
- COPS7B (COP9 signalosome subunit 7B)
- PLEKHH3 (pleckstrin homology, MyTH4 and FERM domain containing H3)
- SPAG7 (sperm associated antigen 7)
- AURKA (aurora kinase A)
- DPF2 (double PHD fingers 2)
- TMCO1 (transmembrane and coiled-coil domains 1)
- EPHX2 (epoxide hydrolase 2)
- ANAPC5 (anaphase promoting complex subunit 5)
